RARA KO MOUSE GSE31280 CREEDSID GENE 1677 DOWN
Mus musculus (genes given as human orthologs), ChEA3 benchmark signatures

Content: genes that go down after a single transcription factor is knocked out, knocked down or overexpressed (GEO study)

Genes (136):
ACADSB, ALOX15, AMDHD2, AP1S2, APOBEC1, APOE, ARHGAP19, ARHGAP45, ARHGDIG, BAHCC1, BCL11A, BCL2L15, BMP2K, BST2, BTLA, CALCOCO2, CDH2, CEP43, CHCHD10, CISD3, CRYBG3, CYP11A1, CYRIA, DARS2, DERL3,
DHRS1, DHRS4, DPP7, EBF1, EFHD1, EGFL6, EGR1, EN2, ENPEP, ESAM, EXOC3L1, EYA1, FAH, FAM111A, FEZ1, FKBP10, FLOT2, FLRT3, FNDC4, FSTL1, GAB1, GAST, GATA3, GNA14, GPATCH3,
GPM6A, H2BP2, HHEX, HMGA2, HMGCS1, HOXB1, HOXB13, HOXB5, HOXD1, HOXD4, IGIP, ILDR1, INSYN2B, IRX2, KCNT2, KLF15, LEFTY2, LEMD1, LPIN1, LPXN, MAP3K8, MEIS1, MEIS2, MEST, MIA,
MMP11, MOXD1, MRAS, MRC1, MSN, NIBAN1, NKX6-3, NPR3, NTAQ1, OPTN, P2RX3, PAIP1, PAM, PBX1, PDGFRL, PGA5, PHACTR3, PIM2, PLA2G7, PLVAP, POU3F1, POU4F2, PRDM1, PTK7, RABL3,
RALGAPA2, RANBP17, RHBDD1, RXRG, SAT1, SCUBE2, SERPINE2, SFRP1, SLC27A3, SLC7A11, SNCG, SNED1, SNHG3, SOX6, SPIDR, SPNS1, SSBP2, SUMF1, SYT13, TAFA4, TBX15, TEKT2, TESC, TFAP2A, TFAP2A-AS1,
TM7SF2, TNFAIP6, TPP1, TTC23, TTR, TTYH3, TWIST1, UGDH, VAT1L, VPREB1, WT1
